# CDH11 siRNA 48 hrs GSE53668 mcf7:236

Organism: Homo sapiens
Source: Enrichr library MCF7 Perturbations from GEO
Set type: genes differentially expressed in MCF7 cells after a perturbation
Resource: http://www.ncbi.nlm.nih.gov/geo/

Up-regulated or higher (305):
ACBD5, ACKR3, ADNP, AMIGO2, ANLN, ANP32B, ANP32E, APEX1, ARCN1, ARL4A, ARL6IP5, ARMCX1, ARMCX6, ATP5F1E, ATP5ME, ATP5PB, ATXN7L3B, BAG3, BAMBI, BASP1, BCAS2, BEX3, BLOC1S2, BRIP1, BZW2,
C17orf58, C2orf69, CAV1, CCDC47, CCNB1, CCNG1, CCT5, CCT8, CD24, CDC20, CDK4, CDT1, CEACAM6, CEP55, CETN2, CETN3, CHSY1, CISD1, CMC1, COL4A5, COX6C, CYB561, DBF4, DCAF6, DCLRE1B,
DHFR, DHX15, DHX16, DNAAF2, DNAJB11, DNMT1, DYNLL1, E2F8, ECHS1, EEF2, EEIG2, EIF1AX, EIF3E, EIF4A2, EIF4A3, EIF4H, FBL, FNBP1L, FREM2, FTH1, FTH1P5, FZD6, GAPDH, GATA3, GCSHP5,
GFRA1, GGCT, GPX4, GREB1, GTF2H3, H2AC6, H2AZ1, H2BC12, H2BC12L, H2BC5, H2BC9, HDAC1, HINT1, HLTF, HMCN1, HMGB1, HMGB2, HMGN3, HMGN4, HNRNPA1, HNRNPA1P10, HNRNPA1P33, HNRNPA2B1, HNRNPA3, HNRNPC,
HNRNPF, HNRNPUL1, IARS2, IDH1, IER2, IER5, IFITM3, ILF2, IMPDH2, INTS2, ISOC1, ITPRID2, JPT1, KCTD3, KPNB1, KYNU, LAMTOR4, LASP1, LDOC1, LGALS1, LINC00052, LINC01003, LMNB1, LOC100506847, LSM5,
LYSET, MAL2, MARVELD2, MCM6, MELK, MEST, MGME1, MGST1, MIF, MIR1244-3, MIR4435-2HG, MORF4, MORF4L1, MPLKIP, MRFAP1, MRPL15, MRPL24, MRPL33, MRPS21, MRPS24, MSMB, MT-ATP6, MT-CO2, MT-CO3, MT-ND4,
MT1HL1, MT1X, MT2A, MTHFD1, MTMR4, NAA50, NACA, NACA4P, NAP1L1, NCKAP1, NDUFA5, NDUFB9, NDUFC1, NEK7, NHERF1, NME1-NME2, NONO, NOP10, NOP58, NPY1R, NRAS, NTAQ1, NUCKS1, PABPC1, PABPC4,
PARD6B, PAXIP1-DT, PCBP1, PCNA, PDLIM1, PEX11B, PIGP, PIR, PLK2, PNMA1, PNPT1, PNRC2, PODXL, POP5, PPA1, PPIF, PPP1CC, PPP1R3D, PRMT6, PRR11, PRR13, PRXL2A, PSMA4, PSMG1, PSMG2,
PTMA, PTMAP5, PUM1, RAD21, RASEF, RASGRP1, RMI2, RNF20, ROBO1, RPA3, RPIA, RPL12, RPL13A, RPL19, RPL23A, RPL24, RPL26, RPL3, RPL30, RPL34, RPL36A, RPL36AL, RPL39, RPL41, RPL7A,
RPL8, RPLP0, RPS16, RPS19, RPS20, RPS21, RPS25, RPS26, RPS27A, RPS29, RPS4X, RPS5, RPS9, RPSA, RTL8C, RUMY4, RUVBL1, S100A10, SDCBP, SEC61G, SELENOF, SERPINH1, SETP4, SFN, SGK3,
SH3BGRL, SHLD2, SKA2, SLC35E3, SLC6A14, SLC7A5, SMC3, SMIM15, SMN2, SNHG1, SNHG16, SNHG19, SNHG6, SNHG8, SNRPD3, SNRPE, SNRPF, SPCS2P4, SPIN1, SRP9, SRSF1, STT3A, SUMO2, TFAP2C, TFF1,
THOC7, TIMMDC1, TMA7, TMBIM6, TMEM14B, TMEM14C, TMEM243, TMSB10, TMSB4X, TOP2B, TPBG, TPD52L1, TRMT5, TSPAN13, UBB, UBC, UBR7, UHRF1, UNG, VANGL1, WAC-AS1, WASHC5, WDR54, WDR82, YWHAG,
YWHAZ, ZFP36, ZFP36L2, ZNF217, ZNF367

Down-regulated or lower (295):
LAPTM4A, HSP90AA1, LSM1, SELENOS, TXNRD1, MICU2, CA2, MYC, NBPF11, CYP1B1, TKT, ZMAT3, LBR, ETF1, PSMA6, ATP5MG, TUBB, UBE2S, EIF3G, ZMPSTE24, DUSP4, STARD7, ROMO1, S100P, CCND1,
TAX1BP3, HSPA1B, ATP5F1B, USP32P2, NQO1, CAPNS1, GALNT1, SUB1, SEPHS2, GNG10, NDUFB4, UGDH, NOL11, TGFBI, PSMB7, PAPSS2, ATP5MK, GDF15, ARL8B, H2AC19, SUCO, PSMC3, SEC13, RAB5A, ACTR3,
TXNDC12, NMD3, SLC35B1, MYL12A, CLDN7, SPPL2A, RPP21, POLR2I, MAP3K1, PGK1, EEF1G, PLEKHF2, ARF4, UBE2D3, NME1, VAMP7, ADIPOR1, AGR2, DKK1, STRAP, REEP4, AMOTL2, FIS1, EIF3CL, DPM1,
KLF4, ANXA2P2, SDC4, UBE2E1, CD63, SCP2, ZSWIM6, GPRC5A, FBP1, RPN2, RBX1, JTB, ATP6AP1, SYTL2, RPS6, TIMM10, SLBP, CDH1, RPS13, DAP3, TIGAR, BUB3, BCAS3, PSMB6, TOMM5,
DDB1, MRPL58, ODC1, EEF1B2, CHCHD2, CDIPT, KRT8, PSMD14, AHCY, PSMC4, ERRFI1, SPINT2, PFDN5, S100A6, TIMP3, FTL, SMIM14, EIF3I, RNASEH2A, RPL9, SNRPB2, RPS2, VEZF1, STK24, ATP6V0C,
MALAT1, ITGAV, TUBA1A, UQCR10, REEP5, MREG, AUP1, MDH2, CDC37, ID1, CFL1, XBP1, SUPT4H1, SNRPA1, ADRM1, ISG15, COX8A, MRPS6, PPP1CA, CDK2AP1, NRCAM, PET100, FYTTD1, RPN1, CBX1,
SYPL1, GPR160, MAP1LC3B, TPD52, HSPH1, PSMC5, PSME2, NHP2, C19orf53, ID2, ACTG1, EIF2S2, PARK7, NSA2, TFRC, ATRAID, CXXC5, RBM3, BZW1, ZFYVE21, CAP1, DNAJB6, CAPZB, CDKN1A, GHITM,
MRPS28, UGCG, POLE3, RPS14P3, TMEM205, COX5B, HSD17B10, RAP1B, UQCRQ, MT-ND2, RPL27, SLC12A2, HSPB1, SELENOT, SERPINA3, PRDX1, TUBB3, ZFAND2A, C19orf33, NPTN, TP53INP1, SEC11A, DYNLT1, SERINC5, LCMT1,
CSNK2B, DNAJA1, RPS17, RPL35, RPS27, CERS2, TMEM14A, RPL28, MAPK6, TRIAP1, SAT1, HSPA1A, DDX47, BCAP31, MT-ND3, RPS8, TNFRSF12A, PMEPA1, ARPP19, GLO1, ANAPC5, SGPP1, POLR2G, RHOC, HNRNPK,
LYPLA1, RNPS1, TUFT1, ID3, CLPTM1L, SCCPDH, RPL13AP6, SNRPC, PTPN11, RPL6, LEMD3, ARPC1A, SKP1, PSMC1, AHSA1, FLNA, LAMTOR5, DYNLT3, HEBP2, DYNLL2, TMED9, FXYD3, CD81, MIR21, NDUFA13,
ARPC2, NDUFB1, IFI6, ITM2B, ATG101, TPD52L2, AGR3, TMEM135, UFD1, SEC61B, MRPL10, ST13, SLIRP, RPL26L1, LITAF, RAB31, ATP6V1G1, DDX5, GABARAP, PAIP2, EPCAM, KARS1, COX6B1, TM9SF2, NT5C2,
CEBPB, STRA13, NOMO2, ELOVL7, ATP6V0B, CKS2, FDFT1, SLC25A24, FUBP3, PRELID1, PTRH2, RPL15, ARPC3, NDUFAB1, RACGAP1, WDR43, UQCR11, GSKIP, RTRAF, TALDO1

Study: GSE53668
